Gene list: FNDC4
Species: Homo sapiens
Database: Harmonizome dataset LINCS L1000 CMAP CRISPR Knockout Consensus Signatures
Description: fibronectin type III domain containing 4.  (NCBI Entrez Gene Database, 64838)
Link: https://ncbi.nlm.nih.gov/gene/64838
Set type: gene perturbation
Association: gene-gene associations by differential expression of gene A following perturbation of gene B
Measurement: gene expression by L1000 assay

Increased expression (250):
EEF1A2, TFF1, CDC42, CHGB, CXCL8, AGR2, EIF5A, DHDDS, SRC, VAMP8, CRYAB, CA2, EIF1AY, DNAJC12, G0S2, HEY1, IRS2, KDM5D, DUSP5, KRT81, KLF6, NRCAM, IFI6, GPRC5A, NPIPB3,
MYBPC1, ABCG2, PDE4DIP, ZMYM2, CAMK2N1, BAG3, PTPRN2, HERPUD1, ABCC3, TFPI2, CYBB, CCNB1, TUBB2A, MUC2, NDN, FHL1, NPTX2, H2AC6, FCGBP, JPT1, POPDC3, SLN, GRB7, KCNJ16, ACTC1,
LXN, BAMBI, SLC26A3, TNC, ZNF721, PLK1, TCIM, COG7, RGS10, PCSK1, TIMP4, MGLL, AKR1B10, ATP1A2, WSB1, TPM2, ATF3, DLST, AHNAK, KRT19, DES, PHLDA2, ADM, RBM47, NAMPT,
VCAN, TENT5A, COL4A3, PCDH9, ATP5IF1, ID3, CD86, LY86, TMEM100, DNAJC7, OPHN1, CYBA, ANXA2P2, ANXA6, NTS, S100P, IRF8, KRT7, GALNT7, TRAPPC3, MIR22HG, SCD5, SLC1A1, DNAJC15, NUTF2,
SATB2, FLNC, TSPAN1, PPFIBP2, H2BC5, CYP1B1, ZMYND8, FN1, CDH17, DHRS9, DDIT3, CDC42SE1, CNR1, XRCC2, PLEK2, RASA4, DDX11, GJA1, CTSZ, MXRA5, ETFB, SLC7A7, AP1S1, MAP2K6, EDN3,
RHOF, HBEGF, RHOBTB3, NEBL, ATP1B2, RSRP1, GUCA2A, HES1, CA12, LCP1, MMP1, PNMA1, RBBP4, PDLIM3, NOL3, MS4A12, SLC2A5, PLIN3, KRT8, LEFTY1, HNRNPA0, MAP1LC3B, GLIPR1, DDX3Y, ACTG2,
APLP2, COLEC12, SCN3A, MAPT, USH1C, SEMA6A, CXCL5, COPS7A, CDKN1A, PMP2, KYNU, GRB14, LST1, RCBTB2, CGA, SPINT2, SAT1, FOXF1, BLVRB, SH2B2, OLFM1, ARMCX3, KRT20, RIOK3, NRXN1,
GLA, ATP8B1, CST1, CREB3L1, KCTD12, SGCG, PBX1, APLNR, HTATIP2, GSTZ1, ATP6V0D1, SERPINB9, LRP4, SH3BGR, SPOCK1, MSMB, GNG4, BZW2, KLF10, GCNT3, TNFRSF10B, NOL4, CLDN8, INAVA, TRIM9,
PSAP, LMCD1, CLTB, TPK1, SOX4, COX7A1, ZNF160, ANXA2, NLRP2, SLC16A4, ZNF331, MUC5B, CD83, RRAS, PRR11, MEF2C, NEFH, TNIK, ATP2B1, SLC4A4, IGFBP5, CRK, CD1B, FABP5, PLAUR,
GLRX, ISG15, SPINK4, CAPN2, HAUS2, NQO1, COL4A6, KLF4, SPINK1, DIP2A, ZNF185, TMC5, HSPB8, FOSB, E2F2, SERPINB5, GAL, SCAND1, IFT20, FXR1, ACTA1, IL1B, GPRC5C, EIF4E2, H1-2

Decreased expression (249):
LSM5, ALB, SMC1A, LRRC17, VTCN1, G3BP1, XIC, MSLN, GCH1, AUTS2, DHCR24, HMGN3, IDO1, WFDC2, MAGEA3, RAPGEF5, CRISP3, DNAJA3, ZMIZ1, CXCL11, SLPI, C1RL, YES1, GPNMB, LRIG1,
MECOM, LCN2, CFI, NHS, CFB, SPRY1, USP6NL, CXCL14, QPRT, GGH, S100A8, LGR5, ASPN, GNAS, DYNLL1, MPZL2, RRAGD, IGFBP2, SOCS5, CXCL9, COL18A1, EHF, NIBAN1, SLC25A13, TMSB15A,
SERPINI1, CYP4B1, GCA, IFITM3, FGFR3, ZSCAN31, CFH, MBL2, WT1, MAGEA12, TGFBR2, PHACTR2, BTBD3, LAPTM4B, ANP32E, STK38L, EPHX1, FMO3, APOB, AQP3, PLS3, BEX3, ADGRA3, ALDH1A1, STK26,
KLHL2, TMT1A, DHX29, CXCL10, FAM3C, NCK1, MINPP1, LAMP2, WFS1, ROCK2, COL9A3, COL14A1, ETS2, KRT5, CP, PSIP1, SOX17, SUCO, KANK1, IFITM2, XCL1, ANGEL2, KATNBL1, CPB2, SERPINA7,
VCAM1, TOR1AIP1, TSPYL4, BCAT2, MAOB, CHSY1, APOA1, GSTA1, HACD3, MUC16, FGL2, CSF2RB, DCUN1D4, LRP5, AVL9, LEPR, CCL15, PLBD1, CERS2, MBNL1, TCF7L1, PALMD, INTS15, USP1, ARHGAP5,
TLCD3A, NECTIN3, CX3CL1, PLK2, PRF1, CCNG1, AMBP, CEP76, HSD17B6, CST7, DCK, DNM1L, MYB, STXBP6, ELF5, BMAL2, ITSN2, SCARB2, C1QB, PRKCI, WASF1, ZCCHC14, MAN1A1, FZD6, DPYD,
PSTPIP2, FRY, RPS5, GZMA, PRKD3, ANKRD12, CEP70, MYBL1, HS3ST3A1, BCL2L1, KIF14, SEH1L, OSBPL9, TBC1D2B, SEMA3C, NSD2, SKP2, RASGRP1, RNF144A, TOR1A, ORAI3, C1S, PCSK6, CD9, CEP350,
GBP1, SMAD7, S100A2, PAH, SERPIND1, LGALS3BP, TOMM34, NSG1, ARID4B, BCR, AHSG, ARG1, NDRG2, COMP, CALR, TIA1, ANXA4, RAD51AP1, RPIA, RSBN1, FXYD1, MAPK1, ITIH3, FES, SCGB2A1,
PANK3, SORT1, NELFB, TBC1D16, CBS, GMCL1, ADGRL2, PTGER4, SAA4, APOF, NUPR1, PPP2R5C, WWTR1, TAC1, ANGPTL3, ABL1, ANXA3, AKAP11, NCKIPSD, IRAK1, SH3BP4, JADE3, PDHX, THAP12, PRC1,
CRP, SFRP1, DLG1, ASF1A, PDE8A, PLEKHB1, UBL4A, RRS1, ST6GALNAC5, ST6GAL1, RESF1, FOXM1, SMCHD1, MEIS1, ICE1, CHD9, SLC35E2B, CD74, CD164, RNF130, ATP2C1, RALGAPA1, SMYD2, CYP2C8
